Sea Water In-Vitro In-Vivo GSE143378 2
Mus musculus, Enrichr library RNAseq Automatic GEO Signatures Mouse

Study: GSE143378
Set type: genes differentially expressed between conditions of a GEO RNA-seq study

Up-regulated or higher (250):
Mgat4b, Sycp1, Pdss1, Scaf4, Luc7l2, Nos1ap, Gan, Tbk1, Hipk1, Coro2a, Efhd2, Prkaa2, Fubp3, Gda, Ulk1, Gng12, Atp2b1, Fkbp1a, Setd1b, Nyx, Dyrk2, Nploc4, Patl1, Abca12, Rgp1,
Dot1l, Relch, Sart1, Apod, Dmbt1, Vamp2, Ermp1, Ankrd11, Cpeb4, Arih2, Pitpnb, Bmper, Ythdc2, Wipf2, Smad1, RP23-402O17.1, Atl2, Coro1c, Apold1, Tbl1xr1, Gm15693, Specc1, Midn, Twf1, Zc3h3,
Cyp2j5, Aim2, Baz2a, U2af1, Ppp2r2d, Unc5b, Uimc1, Rps12l1, Eif2s2, Kdm3a, Ildr1, Crtc2, Errfi1, Rnf40, Arhgdia, Rab4a, Pom121, Tcf7l2, Tgfa, Gm20521, Kdm7a, Hook2, Hnrnpl, Plekha5, Plk3,
Brd4, Furin, Sfswap, Rnf10, Tut7, Tle3, Foxj3, B4galt1, D5Ertd579e, Slc6a7, Ranbp17, Hs6st1, Ell, Tatdn2, Zfp609, Dnttip1, Ggnbp2, Atxn7, Safb2, Ak2, Wasl, Mroh1, Edn1, 2310022A10Rik, Cirbp,
Slc6a6, Hnrnpd, Tbc1d15, Cdk18, Hlf, H2-Q4, Rps6ka4, Srsf4, Osbpl11, Stat3, Map2k3, Pnn, Naip6, Gatad2b, Rbm47, Thsd4, Gm6649, Stk40, Eps8l3, Als2cl, Pmaip1, Chd9, Prpf38b, Ankrd16, Ncstn,
Mapk13, AI661453, Dnajc21, Pabpn1, Rock2, Dnmbp, Cdc42bpa, Kmt2b, Ccdc162, Med16, Ttc19, Lpin2, Zc3h12a, Neurl3, Zmiz1, Zswim8, Gm12895, Fyb2, Asap1, Zfp513, Pdgfa, Slc51b, Gclc, Wwc1, Parp4,
Crybg2, Prss30, Polr3c, Tsc22d4, Myh14, Bicra, Srebf2, Otud7b, AA986860, Ano9, Nhsl3, Cgn, Kat14, Nt5c2, Lrrfip2, Cldn4, Sbno2, Qtman, Fbxo34, Ptp4a2, Trappc6b, Trim36, Fam117b, Cobll1, Gm12896,
Zfp655, Trafd1, Ifnlr1, Hnrnpdl, Rhbdf1, Tmem170b, Optn, Ppp2ca, Atf1, Clcn3, Prpf39, Ceacam1, Camk2d, Ranbp9, Taok3, Myo15b, Npc1, Ctla2a, Myo18a, Armh3, Ewsr1, Kdm6b, Scaf1, Safb, CH25-588N10.1,
Nsmce2, Myo1d, Cdk11b, Proser1, Gp1bb, Per3, Pigo, Bltp3b, Tax1bp1, Kif21b, Ddx46, Cdk12, Xrn1, RP23-145I16.3, Pitpna, Gab2, Septin5, Xdh, Samd8, Ik, Pard6b, Smurf1, Atp6v0a1, Reg3b, Casz1,
Pigm, Igsf3, Fhip1a, Trim26, Igf2bp1, Ttc22, Kctd9, Map2k7, Slc3a2, Chd2, Ttc39b, Mocs1, Zbed6, Arhgef7, Ccnk, Grb2, Ccbe1, Med15, Mia2, Fam193a, Wdr26, Srcap, Osbpl7, Chka, Sbf2

Down-regulated or lower (250):
Slc7a6, Nherf2, Cldn1, Gne, Fxyd3, Tuba1b, Fgf1, Ccnd1, Rnf32, Dnajc10, B3galt2, Xrcc6, H4c8, Maged2, Dynll1, Twf2, Josd2, Pex5l, B3galnt2, Plbd1, Dzip3, Fkbp9, Lrrc18, Maged1, Aplnr,
Plch1, Cad, Tlcd3a, Focad, Slc12a8, Micos13, Slc50a1, Elk3, Pknox1, Chpt1, Rtn4r, Traf1, Trim35, Tnfrsf19, Ctxnd1, Cldn15, Asph, Kcnn4, Selenof, H2-Ea, St3gal4, Cnpy2, Serpine1, Spsb4, Armcx3,
Col6a2, Otc, Bphl, Prdx3, Igfbp7, Cd24a, Arhgap24, Gm15515, Efcab14, Amotl1, Pfas, Lgals1, Cmah, Guk1, Cbx5, Zbtb38, Vim, Hdac4, Nme2, Lman1, Six5, Stip1, Rpl14, Akr1e1, Reep5,
Lbh, Rab7b, Rpl15, Dpt, Zfp260, Sord, Galk2, Slco2b1, Pomt2, Slc25a45, Rhbdl3, Thbs1, Igkv9-124, Crtap, A4gnt, Mogs, Axin2, Fbn1, Chst4, Etv5, Gm2a, Tbc1d4, Aqp1, Ptch1, Ahsa1,
Lgals12, Cdca7, Smim33, Hilpda, Tspan13, Fndc5, Rcn1, AW822252, Galnt10, Serpinh1, P2ry6, Rps3a2, Tmem123, Vgll4, Dusp6, Syce2, Soat1, Uck2, Plet1, Abo, Tubb2a, Tppp3, Fpgt, Abhd14a, Impdh2,
Hacd4, Cdk4, Anxa13, Plod2, Col1a1, Aldh18a1, Tmed3, Pold1, Cdh11, Rab15, Gas7, Fam107b, Gm11225, Ears2, Chid1, Sparc, Ccdc91, Col3a1, Twsg1, Cct5, Plxnd1, Rtkn, Foxa3, Slc35a1, Armcx6,
Ifi27, Ndufaf5, Samd1, Tmem109, Ccng1, Tagln2, Lgr5, Samd5, Col5a1, Rabac1, Ggcx, Adgre5, Igsf10, C2cd4c, Tm4sf1, Nrp1, Efemp1, Ramp1, Shmt2, Cyb5r1, Chtf8, Nop10, Pnp, Col15a1, Nrp2,
Acyp1, Epha4, Hes6, Dclk2, Trp53, Cldn2, Olfml2b, Boc, Stox2, Anxa5, Emid1, Inpp4b, Ephb3, Cgref1, Nnt, Gm1123, Ascl2, Hsp90aa1, Fam3d, Alg14, Cd83, Rnase4, Gm10384, Clns1a, Myadm,
Phb1, Cnn3, Cd44, Slc16a7, Ffar2, Fbxl22, Rpl26, Sirpa, Col6a3, Fam114a1, Kcne3, Pla2g4a, Arfgef3, Ergic1, Ift20, Dennd11, Dnai4, H3c14, Clps, Nxpe2, Rbp4, Col14a1, Prkar2b, Hsd3b7, Parp1,
Msh2, Lsr, Tvp23b, H4c9, Ptger2, Creb3l4, Vmac, Pmepa1, Col5a2, Adamts16, Sfrp1, Golt1b, Enc1, Slitrk6, Agr2, Ncald, Dpysl2, Bambi, Smoc2, Col1a2, Cd81, Prnp, Ift70b, Klk1, Tmem132a
